Gene set: GENES_CORRELATED_WITH_H3C3_DEPENDENCY
Species: Homo sapiens
Database: MSigDB 2026.2.Hs, computational perturbation signatures
Description: Genes correlated with the sensitivity to CRISPR knockdown of gene H3C3. The procedure to generate this gene set is as follows: we began by generating a CRISPR sensitivity vector using the negative relative cell viability readouts from the DepMap CRISPR screen (release 25Q3, Broad Institute) for gene H3C3. We aligned this dependency data with DepMap global mRNA expression data (CCLE mRNA, release 25Q3), retaining only the 1,106 cell lines present in both datasets. The overlapping samples were randomly partitioned into a Training Set (66%) and a Test Set (34%). Using an information-theoretic association metric, we quantified the association between the CRISPR dependency target and the mRNA expression of every gene in the training set. This process ranked genes based on how closely their expression aligned with the specific gene H3C3 CRISPR dependency. Subsequently, we performed a gene set optimization procedure. Using varying numbers of the top-ranked genes we constructed candidate gene signatures. We then computed the association of their ssGSEA-derived enrichment scores against the CRISPR target, and identified the gene set size that maximized the association score in the training data. This procedure defined the final genetic perturbation-based gene set for gene H3C3. Finally, we validated the gene set against the target in the test set to ensure it exceeded a minimum association threshold (0.20).

Members (160):
ZC3HAV1, XAF1, STK10, NLRC5, RFX8, S1PR4, P2RX1, MUC12, MX2, IL12RB1, AIM2, RAB44, DHX58, EGR3, SHFL, TRAF3IP2, TREX1, MTM1, EDEM1, SH2B3, TRANK1, NIPAL2, ECM1, OAS2, TACR2,
TWF2, NRROS, CD68, FAM167B, CD93, FCRLA, FLI1, PPP1R18, ZEB2, APOBEC3G, PTGER4, PSMB8, TDRD7, LY96, GBP4, H2AC14, GNG2, TMEM106A, GLIPR1, H2BC3, JUNB, SAMD9, ETV6, APOL3, MATN4,
FCMR, SLC43A3, P2RX7, WIPF1, BIN3, ACSL5, LYZ, NLRP3, RAC2, CAPN3, CCL3, IRGM, LYL1, HLA-DRA, LCP2, FABP5, VAMP5, TNFRSF1B, STARD5, ITGA4, TNFSF13B, PML, HPS1, IL24, DTX3L,
GPR65, PPP1R15A, SAMD9L, ARPC1B, HLA-F, MYD88, STING1, CHPF2, CTSS, SRGN, DUSP7, IFI16, AGA, MBNL1, RTP4, MGAT1, H2BC14, GPX1, CIITA, LY75, H3C11, SLAMF7, TNFRSF14, LPXN, FXYD5,
CARD16, TSC22D4, INPP1, PI16, VILL, MR1, RHOG, LYST, IFFO1, HLA-G, IRF4, CARD6, CYTH4, SP110, RGS1, TRIM38, APOBEC3D, HLA-DPA1, KLHL6, TAOK3, ITPRIP, HLA-E, GIMAP2, IL16, UBA7,
IRF2, ARID5A, IL7R, SERPINB8, SH3BGRL3, SIDT1, SERPINB10, LRRC34, EVI2B, TMEM154, INKA1, ZBTB7A, KCNN4, CLEC2B, FCGR2A, PSMB9, DNAI3, GNAI2, MAD1L1, BCL2A1, LPAR6, PYCARD, STAT5A, B2M, CDKN2D,
ACSS1, H3C3, HLA-DPB1, TMEM229B, TRIM22, PLEKHO2, PAG1, LIPE, HLA-B, CASP1
